Binospirone
Homo sapiens, Harmonizome dataset DeepCoverMOA Drug Mechanisms of Action

Link: https://pubchem.ncbi.nlm.nih.gov/compound/60769
Set type: drug perturbation
Association: gene-small molecule associations by differential expression of gene following small molecule perturbation
Measurement: protein expression by mass spectrometry

High expression (100):
- RETREG1 (reticulophagy regulator 1)
- TTLL4 (tubulin tyrosine ligase like 4)
- TRMT13 (tRNA methyltransferase 13)
- CYB5A (cytochrome b5 type A)
- COMMD3 (COMM domain containing 3)
- KLHL23 (kelch like family member 23)
- SIRT3 (sirtuin 3)
- PISD (phosphatidylserine decarboxylase)
- NEK4 (NIMA related kinase 4)
- SH3YL1 (SH3 and SYLF domain containing 1)
- CCDC90B (coiled-coil domain containing 90B)
- TESK1 (testis associated actin remodelling kinase 1)
- CLIC3 (CLIC family member 3)
- MED10 (mediator complex subunit 10)
- METTL26 (methyltransferase like 26)
- ANKRD39 (ankyrin repeat domain 39)
- GINS2 (GINS complex subunit 2)
- PGLS (6-phosphogluconolactonase)
- EID2 (EP300 interacting inhibitor of differentiation 2)
- STARD4 (StAR related lipid transfer domain containing 4)
- RIMOC1 (RAB7A interacting MON1-CCZ1 complex subunit 1)
- ZNF3 (zinc finger protein 3)
- ZNRF1 (zinc and ring finger 1)
- CYB5B (cytochrome b5 type B)
- TIMM9 (translocase of inner mitochondrial membrane 9)
- MAP3K1 (mitogen-activated protein kinase kinase kinase 1)
- PFKFB4 (6-phosphofructo-2-kinase/fructose-2,6-biphosphatase 4)
- GSE1 (Gse1 coiled-coil protein)
- VGLL4 (vestigial like family member 4)
- SF3B5 (splicing factor 3b subunit 5)
- PLEKHA3 (pleckstrin homology domain containing A3)
- DAAM1 (dishevelled associated activator of morphogenesis 1)
- UNC5B (unc-5 netrin receptor B)
- HEMK2 (HemK methyltransferase 2, ETF1 glutamine and histone H4 lysine)
- HPCAL4 (hippocalcin like 4)
- TMSB10 (thymosin beta 10)
- HAUS1 (HAUS augmin like complex subunit 1)
- ZC3H12C (zinc finger CCCH-type containing 12C)
- ZNF445 (zinc finger protein 445)
- TACSTD2 (tumor associated calcium signal transducer 2)
- ATP6V1F (ATPase H+ transporting V1 subunit F)
- COPZ1 (coat protein complex I subunit zeta 1)
- RNF185 (ring finger protein 185)
- ERC2 (ELKS/RAB6-interacting/CAST family member 2)
- TIMM8A (translocase of inner mitochondrial membrane 8A)
- MIS12 (MIS12 kinetochore complex component)
- COPS4 (COP9 signalosome subunit 4)
- ZKSCAN1 (zinc finger with KRAB and SCAN domains 1)
- CLPP (caseinolytic mitochondrial matrix peptidase proteolytic subunit)
- NAXE (NAD(P)HX epimerase)
- COPE (coat protein complex I subunit epsilon)
- PMS2 (PMS1 homolog 2, mismatch repair system component)
- IFI30 (IFI30 lysosomal thiol reductase)
- PAIP2 (poly(A) binding protein interacting protein 2)
- ADCY10 (adenylate cyclase 10)
- EPB41L4B (erythrocyte membrane protein band 4.1 like 4B)
- CNTNAP1 (contactin associated protein 1)
- CD320 (CD320 molecule)
- UBE2L6 (ubiquitin conjugating enzyme E2 L6)
- ACY1 (aminoacylase 1)
- PSMG4 (proteasome assembly chaperone 4)
- NUTF2 (nuclear transport factor 2)
- LYPLA2 (lysophospholipase 2)
- HAUS7 (HAUS augmin like complex subunit 7)
- DERPC (DERPC proline and glycine rich nuclear protein)
- SEMA6B (semaphorin 6B)
- ADI1 (acireductone dioxygenase 1)
- OSBPL7 (oxysterol binding protein like 7)
- GON7 (GON7 subunit of KEOPS complex)
- COPS8 (COP9 signalosome subunit 8)
- HECA (HECA ribonucleoprotein granule regulator)
- H3C1 (H3 clustered histone 1)
- UXT (ubiquitously expressed prefoldin like chaperone)
- BLOC1S5 (biogenesis of lysosomal organelles complex 1 subunit 5)
- DAP (death associated protein)
- PFDN1 (prefoldin subunit 1)
- PLCB4 (phospholipase C beta 4)
- H2AC21 (H2A clustered histone 21)
- TPST2 (tyrosylprotein sulfotransferase 2)
- GTF2A2 (general transcription factor IIA subunit 2)
- GABPB1 (GA binding protein transcription factor subunit beta 1)
- ATF7 (activating transcription factor 7)
- CCNDBP1 (cyclin D1 binding protein 1)
- APPL2 (adaptor protein, phosphotyrosine interacting with PH domain and leucine zipper 2)
- FAM117A (family with sequence similarity 117 member A)
- TMUB1 (transmembrane and ubiquitin like domain containing 1)
- MED31 (mediator complex subunit 31)
- TRAPPC3 (trafficking protein particle complex subunit 3)
- ANGPTL4 (angiopoietin like 4)
- TOMM5 (translocase of outer mitochondrial membrane 5)
- COQ9 (coenzyme Q9)
- PGRMC1 (progesterone receptor membrane component 1)
- HSBP1 (heat shock factor binding protein 1)
- RILPL2 (Rab interacting lysosomal protein like 2)
- SCD (stearoyl-CoA desaturase)
- SMIM12 (small integral membrane protein 12)
- SS18 (SS18 subunit of BAF chromatin remodeling complex)
- DYNLT2B (dynein light chain Tctex-type 2B)
- ATP6V0D1 (ATPase H+ transporting V0 subunit d1)
- SAMTOR (S-adenosylmethionine sensor upstream of mTORC1)

Low expression (99):
- RAB36 (RAB36, member RAS oncogene family)
- CELSR3 (cadherin EGF LAG seven-pass G-type receptor 3)
- CNTRL (centriolin)
- SIAH1 (siah E3 ubiquitin protein ligase 1)
- ABCC9 (ATP binding cassette subfamily C member 9)
- TBX3 (T-box transcription factor 3)
- CMTM4 (CKLF like MARVEL transmembrane domain containing 4)
- SPTB (spectrin beta, erythrocytic)
- ALPP (alkaline phosphatase, placental)
- DSCAML1 (DS cell adhesion molecule like 1)
- LYST (lysosomal trafficking regulator)
- AGRN (agrin)
- DNAJC22 (DnaJ heat shock protein family (Hsp40) member C22)
- COL1A1 (collagen type I alpha 1 chain)
- EEF1A1 (eukaryotic translation elongation factor 1 alpha 1)
- MROH6 (maestro heat like repeat family member 6)
- LRRK1 (leucine rich repeat kinase 1)
- STARD3 (StAR related lipid transfer domain containing 3)
- ENOX2 (ecto-NOX disulfide-thiol exchanger 2)
- KICS2 (KICSTOR subunit 2)
- B3GNT2 (UDP-GlcNAc:betaGal beta-1,3-N-acetylglucosaminyltransferase 2)
- NABP2 (nucleic acid binding protein 2)
- ARAP2 (ArfGAP with RhoGAP domain, ankyrin repeat and PH domain 2)
- F13A1 (coagulation factor XIII A chain)
- ARSB (arylsulfatase B)
- IGFN1 (immunoglobulin like and fibronectin type III domain containing 1)
- SLC41A2 (solute carrier family 41 member 2)
- ZNF696 (zinc finger protein 696)
- PRDM11 (PR/SET domain 11)
- ALDH8A1 (aldehyde dehydrogenase 8 family member A1)
- BBS4 (Bardet-Biedl syndrome 4)
- NFKBIL1 (NFKB inhibitor like 1)
- EPDR1 (ependymin related 1)
- PACC1 (proton activated chloride channel 1)
- FGF2 (fibroblast growth factor 2)
- GJC1 (gap junction protein gamma 1)
- FGGY (FGGY carbohydrate kinase domain containing)
- WRAP73 (WD repeat containing, antisense to TP73)
- ODF2L (outer dense fiber of sperm tails 2 like)
- MFGE8 (milk fat globule EGF and factor V/VIII domain containing)
- SLC43A2 (solute carrier family 43 member 2)
- WDR25 (WD repeat domain 25)
- MTFMT (mitochondrial methionyl-tRNA formyltransferase)
- ZC4H2 (zinc finger C4H2-type containing)
- RAD51B (RAD51 paralog B)
- RPP14 (ribonuclease P/MRP subunit p14)
- PLXNB1 (plexin B1)
- NBR1 (NBR1 autophagy cargo receptor)
- FHL2 (four and a half LIM domains 2)
- ATG4D (autophagy related 4D cysteine peptidase)
- KDM4D (lysine demethylase 4D)
- DKK1 (dickkopf Wnt signaling pathway inhibitor 1)
- DSTN (destrin, actin depolymerizing factor)
- ALK (ALK receptor tyrosine kinase)
- GPR161 (G protein-coupled receptor 161)
- HSPH1 (heat shock protein family H (Hsp110) member 1)
- FAM221A (family with sequence similarity 221 member A)
- RNF13 (ring finger protein 13)
- ABTB1 (ankyrin repeat and BTB domain containing 1)
- TBCK (TBC1 domain containing kinase)
- DUSP4 (dual specificity phosphatase 4)
- TSC22D2 (TSC22 domain family member 2)
- APOB (apolipoprotein B)
- ZNF791 (zinc finger protein 791)
- F5 (coagulation factor V)
- B4GALT7 (beta-1,4-galactosyltransferase 7)
- B4GAT1 (beta-1,4-glucuronyltransferase 1)
- RHOD (ras homolog family member D)
- IRX4 (iroquois homeobox 4)
- CKM (creatine kinase, M-type)
- ANTKMT (adenine nucleotide translocase lysine methyltransferase)
- TMCO4 (transmembrane and coiled-coil domains 4)
- HSP90AA4P (heat shock protein 90 alpha family class A member 4, pseudogene)
- TPCN1 (two pore segment channel 1)
- ZNF114 (zinc finger protein 114)
- ATPSCKMT (ATP synthase c subunit lysine N-methyltransferase)
- SLC7A11 (solute carrier family 7 member 11)
- LYSMD3 (LysM domain containing 3)
- TRIM23 (tripartite motif containing 23)
- XDH (xanthine dehydrogenase)
- RHOF (ras homolog family member F, filopodia associated)
- TSLIG1 (tRNA splicing ligase complex subunit 1)
- SLC6A8 (solute carrier family 6 member 8)
- ZXDB (zinc finger X-linked duplicated B)
- TMC7 (transmembrane channel like 7)
- NACC2 (NACC family member 2)
- TTLL5 (tubulin tyrosine ligase like 5)
- IL10RB (interleukin 10 receptor subunit beta)
- PAH (phenylalanine hydroxylase)
- AKAP6 (A-kinase anchoring protein 6)
- WHR1 (winged helix repair factor 1)
- TYSND1 (trypsin like peroxisomal matrix peptidase 1)
- EPHB2 (EPH receptor B2)
- LDHD (lactate dehydrogenase D)
- PRDM4 (PR/SET domain 4)
- FEM1A (fem-1 homolog A)
- HMGCR (3-hydroxy-3-methylglutaryl-CoA reductase)
- DALRD3 (DALR anticodon binding domain containing 3)
- PGGT1B (protein geranylgeranyltransferase type I subunit beta)
